cetuximab homo sapiens gpl570 gse21483 chdir (part 2 of 2)
Homo sapiens, Enrichr library Drug Perturbations from GEO 2014

Study: GSE21483
Set type: genes differentially expressed after treatment with a drug or compound
Resource: http://www.ncbi.nlm.nih.gov/geo/

Up-regulated or higher, continued:
MAGED2 MALSU1 MAML3 MAN2A1 MANEA MANEAL MANF MAP1LC3B MAP1S MAP2 MAP2K1 MAP2K2 MAP2K3 MAP3K1 MAP3K20 MAP3K3 MAP3K4 MAP3K5 MAP3K7 MAP3K8 MAP4 MAP4K4 MAP6D1 MAP7 MAP7D1
MAPK13 MAPK15 MAPK7 MAPK8 MAPK9 MAPKAP1 MAPKAPK2 MAPRE2 MAPT-AS1 MARCHF3 MARCHF5 MARCHF6 MARCHF9 MARF1 MARS1 MARVELD1 MAST2 MB21D2 MBD1 MBD5 MBD6 MBOAT1 MBOAT7 MBP MBTPS1
MC5R MCAM MCFD2 MCL1 MCM3AP MCM9 MCOLN2 MCTP1 MCTP2 MCUR1 MDC1 MDFI MDFIC MDH2 MDM2 MDM4 ME3 MEA1 MECOM MECP2 MED10 MED13 MED14 MED16 MED20
MED23 MED26 MED8 MEF2C MEGF8 MEIOC MEIS3P1 MELK MEPCE MERTK MESP1 METRN METTL1 METTL21A METTL22 METTL25 METTL26 METTL2B METTL9 MEX3D MFAP3L MFF MFHAS1 MFNG MFSD12
MFSD2A MFSD6 MFSD8 MGAT1 MGAT4A MGAT5 MGC2752 MGLL MIA3 MICA MICAL1 MICAL2 MICALL2 MICB MID1IP1 MIDN MIEF1 MIER2 MIER3 MIMS1 MINDY3 MIPEPP3 MIR503 MIR503HG MIR770
MIR99AHG MITF MKX MLLT1 MLX MLXIP MMAA MME MMGT1 MMP15 MMP19 MMP7 MMUT MNX1 MOB3A MOCOS MOCS1 MOCS2 MOGS MOK MORC2B MOSMO MOSPD1 MOV10 MOXD1
MPC1 MPC2 MPDU1 MPDZ MPHOSPH9 MPL MPP1 MRAS MRO MROCKI MROH7 MRPL14 MRPL18 MRPL19 MRPL2 MRPL20 MRPL23 MRPL27 MRPL33 MRPL35 MRPL4 MRPL50 MRPL55 MRPL58 MRPL9
MRPS10 MRPS12 MRPS15 MRPS18A MRPS18C MRPS21 MRPS9 MRS2 MSANTD3 MSANTD4 MSL3 MSRA MSRB2 MSRB3 MST1R MSTO2P MSX1 MT-ND6 MTA3 MTAP MTARC1 MTARC2 MTCP1 MTHFD1L MTHFD2L
MTHFR MTMR2 MTOR MTR MTRES1 MTREX MTRF1L MVB12A MVP MX1 MXRA7 MYCBPAP MYDGF MYEF2 MYEOV MYG1 MYH11 MYH14 MYH4 MYH9 MYL12A MYL4 MYL5 MYL6 MYL6B
MYL9 MYLK3 MYLK4 MYO10 MYO6 MYO9B MYORG MYPOP NAA10 NAA38 NAALAD2 NABP1 NABP2 NACA NACC1 NADSYN1 NAF1 NAGA NAGLU NAGS NALF2 NANP NANS NAP1L1 NAPA
NAPEPLD NAPG NAV1 NAV3 NBPF1 NBPF10 NBPF11 NBPF14 NBPF3 NCAM1 NCAM2 NCAPH2 NCBP1 NCEH1 NCKAP5L NCKIPSD NCOA5 NCOA6 NCOR2 NDE1 NDNF NDUFAF2 NDUFAF3 NDUFAF4 NDUFB10
NDUFB6 NDUFS1 NDUFS4 NDUFV3 NECAP1 NECTIN2 NECTIN3 NEDD4L NEDD9 NEK1 NEK6 NEK7 NELL2 NEMP1 NES NEU1 NEXN NF2 NFE2L1 NFIB NFIC NFKB2 NFKBID NFKBIE NFKBIZ
NFX1 NFYA NGFR NHLH2 NHLRC3 NHS NHSL1 NIBAN1 NINJ1 NIPAL2 NIPAL3 NKAPL NKG7 NKIRAS1 NKX2-3 NKX2-5 NKX3-1 NKX6-1 NLN NLRP1 NLRP10 NLRP3 NLRP3P1 NLRP4A NME7
NMNAT1 NMRAL1 NMRAL2P NMRK1 NMT1 NMU NNMT NNT NOCT NODAL NOL4L NOL6 NOMO3 NOS3 NOSIP NOTCH2 NOTCH2NLA NPHP3 NPL NPLOC4 NPNT NPPB NPR3 NPRL3 NQO2
NR0B1 NR1D2 NR2C2 NR2E1 NR2F1-AS1 NR3C2 NR4A2 NRCAM NREP NRG1 NRP1 NRTN NSD1 NSD2 NSD3 NSL1 NSUN7 NT5E NTN1 NTNG1 NUAK1 NUAK2 NUBP1 NUCB2 NUDC
NUDT14 NUDT16L1 NUDT18 NUDT19 NUDT5 NUDT7 NUP107 NUP153 NUP210 NUP214 NUP43 NUP50 NUP62 NUS1 NUS1P3 NVL NXF2 NXPE3 OASL OAZ3 OBSCN OBSL1 OCIAD2 OCRL ODC1
OGDH OGFRL1 OLFM2 OLFM4 OLFR320 ONECUT2 OPA3 OPALIN OPN3 OPTN OR10A5 OR10D3 OR2M4 ORAI1 ORC1 ORC2 ORC4 ORMDL1 ORMDL2 OS9 OSBPL10 OSBPL6 OSBPL8 OSER1 OSGIN1
OSMR OSTM1 OTUD3 OTUD7B OTULIN P2RX4 P3H2 P4HB PA2G4 PA2G4P4 PABIR2 PABPC4 PACC1 PACRGL PADI3 PAF1 PAFAH1B3 PAGR1 PAK1 PAK2 PALLD PALM2AKAP2 PAM16 PAMR1 PANK3
PANK4 PANX1 PANX2 PAOX PAPPA PAPSS2 PAQR3 PARD6B PARM1 PARP1 PARP3 PARP8 PARVA PASK PATJ PATZ1 PAWR PAX1 PAX8 PBRM1 PC PCBP2 PCDH18 PCDH7 PCDH9
PCDHB10 PCDHB11 PCDHB16 PCDHB2 PCDHB3 PCDHB7 PCDHGB7 PCMT1 PCNT PCNX2 PCYT1A PDCD1LG2 PDCD2 PDCD2L PDCD5 PDE10A PDE1A PDE2A PDE4DIP PDE5A PDE6D PDE7B PDE8B PDGFA PDGFB
PDGFC PDGFRL PDHA1 PDIA2 PDK3 PDLIM2 PDLIM3 PDPK1 PDSS2 PDXP PDZK1 PDZK1IP1 PEA15 PEAR1 PELI1 PELO PER2 PEX16 PEX19 PEX3 PEX7 PFDN1 PFDN4 PFDN5 PFKFB2
PFKM PFKP PGAP6 PGBD1 PGF PGLYRP2 PGM1 PGM2L1 PGM3 PGP PGPEP1 PGS1 PHACTR2 PHACTR4 PHAX PHF10 PHF2 PHF20 PHGDH PHLDA1 PHLPP1 PHOSPHO2 PHTF1 PHYHD1 PI4K2A
PI4KB PIAS3 PIAS4 PICALM PID1 PIEZO1 PIGG PIGK PIGO PIGR PIGX PIK3CD PIK3R3 PIKFYVE PIM3 PIN1 PIP4K2A PIP4K2B PIP4K2C PIP5K1A PISD PITRM1 PKD1 PKD1P1 PKDCC
PKIA PKIB PKN1 PKNOX1 PKP2 PKP4 PLA2G2F PLAA PLAC8 PLAC8L1 PLAGL1 PLAU PLAUR PLBD1 PLCB4 PLCH1 PLCL1 PLCL2 PLCXD2 PLEKHA2 PLEKHA3 PLEKHA6 PLEKHB1 PLEKHB2 PLEKHF1
PLEKHM3 PLG PLGRKT PLIN3 PLIN5 PLK2 PLK3 PLOD2 PLOD3 PLPBP PLPP1 PLPP3 PLPP5 PLPPR2 PLRG1 PLS1 PLSCR4 PLXNA2 PLXNA3 PLXNB2 PLXNC1 PLXND1 PMAIP1 PMEPA1 PMF1
PMP22 PNKP PNRC2 POC5 POFUT2 POGLUT1 POGZ POLE POLH POLM POLN POLR1B POLR1C POLR1E POLR1G POLR2A POLR2D POLR2L POLR3A POLR3B POLR3C POLR3D POLR3E POLR3GL POLR3K
POMGNT1 POMP POMZP3 PON1 PON3 POP4 POPDC1 POPDC1-AS1 POPDC3 POSTN POU3F2 POU3F4 POU6F1 PP14571 PPA2 PPAN PPARA PPARD PPAT PPHLN1 PPIA PPIF PPIG PPM1H PPM1K
PPM1L PPME1 PPOX PPP1R12A PPP1R14A PPP1R15B PPP1R18 PPP1R2 PPP1R3B PPP1R3F PPP1R7 PPP1R9B PPP2CA PPP2CB PPP2R2A PPP2R5B PPP2R5D PPP3CA PPP3CB PPP3CC PPP4R1L PPP4R2 PPP5D1P PPP6R1 PPWD1
PQBP1 PRAF2 PRCD PRDM1 PRDM15 PRDM2 PRDM4 PRDX2 PREB PRELID1 PRELID3A PREP PRIM2 PRKAB1 PRKACA PRKACB PRKAG2 PRKAR1A PRKAR1B PRKAR2A PRKAR2B PRKCA PRKD3 PRKN PRLHR
PRMT2 PRMT2IP PRMT6 PROCR PROK1 PROM1 PROSER2 PRPF3 PRPF38A PRPF38B PRPS1 PRPS2 PRR12 PRR13 PRR18 PRR19 PRR22 PRR5L PRRC2A PRRC2B PRRT1 PRSS12 PRSS23 PRSS35 PRSS54
PRTG PRUNE1 PRUNE2 PRXL2C PSD3 PSEN2 PSG2 PSG6 PSMA5 PSMB1 PSMB4 PSMB9 PSMC2 PSMC3IP PSMC4 PSMC5 PSMD12 PSMD14 PSMD2 PSMD3 PSMD4 PSMD9 PSME3 PSME4 PSMG2
PSORS1C1 PSTK PTAFR PTER PTGER4 PTGES3 PTGS1 PTGS2 PTP4A2 PTPDC1 PTPN1 PTPN14 PTPN18 PTPRB PTPRF PTPRZ1 PTTG1IP PTTG3P PTX3 PURA PUS7L PVR PXN PXYLP1 PYCR2
PYGB PYHIN1 PYM1 QKI QPCT QRSL1 QSOX1 QSOX2 QTGAL QTMAN R3HDM2 RAB11FIP1 RAB17 RAB1A RAB21 RAB23 RAB32 RAB36 RAB38 RAB3B RAB3GAP1 RAB3GAP2 RAB3IP RAB43 RAB4A
RAB5B RAB5IF RAB7A RABEPK RABIF RABL2A RAD1 RAD23A RAD51C RAD54L2 RAD9B RADIL RADX RAE1 RAI14 RALGAPA2 RALGPS1 RAN RANBP9 RAP1B RAP1GAP2 RAP1GDS1 RAP2B RAP2C RAPGEF2
RAPGEF3 RAPH1 RARG RASGRF1 RASGRP2 RASSF1 RASSF10 RASSF3 RASSF4 RASSF6 RASSF8 RASSF9 RAVER1 RBBP5 RBCK1 RBL1 RBM10 RBM12 RBM17 RBM22 RBM24 RBM34 RBM38 RBM8A RBMS2
RBMS3 RBMX RBMXL2 RBPJ RBSN RCAN1 RCAN2 RCBTB2 RCHY1 RCN1 RCOR3 REEP1 REEP5 RELL1 REPS1 RER1 RERG RETREG1 REV1 RFC5 RFPL1S RFT1 RFTN1 RFTN2 RFX1
RFX5 RGCC RGL1 RGMB RGP1 RGS10 RGS11 RGS2 RGS20 RGS3 RGS5 RHAG RHEB RHEBL1 RHOB RHOBTB2 RHOC RHOF RHOJ RIC8B RIGI RILPL2 RIMKLB RIN3 RIOK2
RIOX2 RIPK1 RIPOR3 RLIG1 RMDN2 RMND1 RMND5B RNA5SP486 RNASE7 RNASEH1 RNASEH2A RND1 RND3 RNF114 RNF115 RNF126 RNF138 RNF146 RNF150 RNF166 RNF169 RNF175 RNF181 RNF182 RNF20
RNF213 RNF34 RNF38 RNF41 RNFT2 RNGTT RNLS ROBO1 ROR1 RP1-21O18.1 RP2 RP9 RPAP3 RPL10L RPL15 RPL23 RPL27A RPL28 RPL31 RPL35A RPL37 RPL7L1 RPP25L RPP30 RPP38
RPRD1A RPRD2 RPS10P2 RPS16P5 RPS26 RPS6KA1 RPS6KA2 RPS6KB1 RPS6KL1 RPTOR RPUSD1 RPUSD3 RRAD RRAGD RRAS RRBP1 RRM2 RRN3P3 RRP15 RRP36 RRP7A RSAD1 RSBN1 RSF1 RSL1D1
RSU1 RTCA RTF2 RTKN2 RTL10 RUBCNL RUFY2 RUMY1 RUNX1 RUNX2 RUSC2 RWDD1 RWDD2A RWDD4 RXYLT1 S100A9 S1PR3 SAA2 SACS SAFB2 SAMD4A SAMD4B SAMD5 SAMHD1 SAP130
SAP30 SAP30BP SAP30L SAR1B SARDH SARNP SARS1 SASH1 SAT1 SAXO6 SAYSD1 SBF1 SCAF11 SCAF4 SCAF8 SCAMP3 SCG2 SCG5 SCN2A SCN3A SCN4B SCNM1 SCO2 SCPEP1 SCUBE3
SCYL2 SDC4 SDE2 SDK1 SDR42E1 SDSL SEC11C SEC13 SEC16B SEC22B SEC22C SEC24A SEC24D SEC31A SEC61A1 SEC61A2 SEC61B SEC62 SEC63 SECISBP2 SELENOH SELENOK SELENOT SELENOW SELL
SEMA3C SEMA3E SEMA4D SENP1 SENP2 SENP5 SEPHS1 SEPTIN6 SEPTIN8 SEPTIN9 SERAC1 SERBP1 SERINC1 SERINC2 SERPINA3 SERPINB1 SERPINB2 SERPINB8 SERPINE1 SERPINF1 SERPINH1 SERPINI1 SERTAD4 SERTAD4-AS1 SESN2
SESTD1 SETD7 SETD9 SETDB1 SETDB2 SF3A1 SF3A3 SF3B3 SF3B4 SF3B5 SFT2D1 SFTA1P SFTPC SFXN1 SFXN2 SGMS2 SGO1 SGTB SH2B3 SH2D3A SH2D5 SH3BP4 SH3GLB1 SH3PXD2A SH3RF1
SH3RF2 SH3TC2 SHB SHC1 SHFL SHMT2 SHOX2 SHROOM1 SIGIRR SIGMAR1 SIM1 SIM2 SIN3B SIPA1L3 SIRT1 SIRT2 SIRT5 SIX2 SKA1 SKI SKIL SKP1 SLAIN1 SLC12A2 SLC12A4
SLC12A8 SLC13A1 SLC15A1 SLC15A3 SLC16A1 SLC16A10 SLC16A3 SLC16A6 SLC16A7 SLC16A9 SLC18B1 SLC19A1 SLC1A1 SLC1A4 SLC1A5 SLC20A1 SLC20A2 SLC22A15 SLC22A4 SLC23A2 SLC24A1 SLC25A14 SLC25A16 SLC25A18 SLC25A19
SLC25A20 SLC25A33 SLC25A37 SLC25A38 SLC25A44 SLC25A5-AS1 SLC25A51 SLC25A53 SLC25A6 SLC26A4 SLC28A3 SLC29A1 SLC2A13 SLC2A6 SLC2A8 SLC30A1 SLC30A4 SLC30A5 SLC30A7 SLC31A1 SLC33A1 SLC35A2 SLC35A3 SLC35A5 SLC35B1
SLC35B2 SLC35B3 SLC35B4 SLC35D1 SLC35D2 SLC35E1 SLC35E3 SLC35F6 SLC35G1 SLC37A1 SLC38A1 SLC38A12 SLC38A5 SLC38A9 SLC39A14 SLC39A3 SLC39A8 SLC41A1 SLC41A2 SLC44A4 SLC45A3 SLC45A4 SLC46A1 SLC46A3 SLC48A1
SLC49A4 SLC4A11 SLC4A4 SLC4A5 SLC5A3 SLC61A1 SLC66A1LP SLC67A2 SLC6A15 SLC6A6 SLC71A2 SLC7A11 SLC7A2 SLC8B1 SLC9A1 SLC9A9 SLCO1B1 SLCO4A1 SLCO6A1 SLF1 SLF2 SLFN5 SLIRP-OT1 SLIT2 SLU7
SMAD2 SMAD3 SMAGP SMARCC2 SMARCE1 SMC1A SMG8 SMG9 SMIM11 SMIM13 SMIM15 SMIM7 SMPD1 SMPD2 SMS SMTN SMU1 SMUG1 SMURF2 SMYD3 SNAI3-AS1 SNAP47 SNCA SNHG16 SNHG28
SNHG29 SNHG8 SNORA14B SNORD124 SNPH SNRK SNRNP25 SNRNP27 SNTN SNX10 SNX13 SNX18 SNX21 SNX24 SNX27 SNX29 SNX8 SNX9 SOAT1 SOCS1 SOCS2 SOCS2-AS1 SOCS3 SOD2 SORBS1
SORT1 SOX2 SOX6 SOX7 SOX9 SP1 SP110 SP140 SP5 SP8 SPAG11A SPAG16 SPARC SPARCL1 SPATA2 SPATA31E1 SPATS2 SPC24 SPCS3 SPECC1 SPEF2 SPG7 SPHAR SPHK1 SPIN1
SPINK2 SPINT2 SPIRE1 SPOCK3 SPOP SPOPL SPPL3 SPRED2 SPRN SPRTN SPRY1 SPRY2 SPRY4 SPRYD4 SPRYD7 SPTA1 SPTLC1 SPX SQOR SQSTM1 SRA1 SRCAP SREK1IP1 SRGAP1 SRGAP2
SRGAP2B SRGAP2C SRGN SRP68 SRPX2 SRSF11 SRXN1 SSH1 SSPN SSR2 SSR3 SSX2IP ST3GAL6 ST7L ST8SIA4 STAM2 STAMBPL1 STARD3 STARD4 STARD7 STAT2 STAT3 STAT4 STAT6 STAU1
STAU2 STC2 STING1 STIP1 STK10 STK11 STK17B STK39 STK4 STK40 STMN1 STOML2 STOX1 STRADA STRADB STT3B STX11 STX16 STX17 STX2 STX7 STXBP1 STXBP5 SUB1 SUCO
SUFU SUGP2 SULT2A1 SUOX SUPT3H SUPT4H1 SUPV3L1 SUSD3 SVIL SYDE1 SYK SYN2 SYNGR3 SYNJ1 SYNJ2 SYNM SYNPO2 SYS1 SYT1 SYT5 SYTL2 SYTL3 SYTL4 SYVN1 SZRD1
SZT2 TAB2 TACC1 TACC3 TADA2B TAF10 TAF13 TAF1A TAF3 TAF5L TAF8 TAGLN TAL1 TANC1 TANC2 TAP1 TAP2 TARBP1 TARBP2 TARS2 TASOR TATDN2 TATDN3 TAX1BP3 TBC1D10B
TBC1D16 TBC1D2 TBC1D24 TBC1D25 TBC1D30 TBC1D32 TBC1D7 TBC1D9 TBC1D9B TBCB TBCC TBCE TBK1 TBP TBPL1 TBX3 TCAIM TCF15 TCF19 TCOF1 TCP1 TCP11L1 TDRD1 TDRD12 TDRD6
TDRD7 TDRKH TEAD1 TENM2 TENM3 TENT4A TENT5C TESK1 TESMIN TEX10 TEX19 TEX2 TFAP2A TFB1M TFB2M TFCP2 TFE3 TFEC TFPI TGFA TGFB2 TGFBR1 TGFBR2 TGFBRAP1 TGIF2
TGM2 TGM4 TGOLN2 THAP12 THAP2 THBS2 THBS4 THEM4 THEMIS THEMIS2 THG1L THNSL1 TIMELESS TIMM17A TIMM21 TIMM29 TIMM44 TIMM50 TIMP1 TINAGL1 TIPARP TIPRL TJAP1 TK2 TLCD4
TLN1 TLN2 TLR2 TLR8 TM2D1 TM2D2 TM9SF3 TMA16 TMBIM4 TMC4 TMC6 TMCC1 TMCC3 TMCO5A TMED7 TMED7-TICAM2 TMED9 TMEFF1 TMEFF2 TMEM106B TMEM106C TMEM120B TMEM125 TMEM127 TMEM129
TMEM131 TMEM132A TMEM14A TMEM14B TMEM150C TMEM154 TMEM161B TMEM161B-DT TMEM169 TMEM171 TMEM178A TMEM18 TMEM181 TMEM182 TMEM183A TMEM184B TMEM185B TMEM192 TMEM200A TMEM201 TMEM205 TMEM217 TMEM234 TMEM237 TMEM242
TMEM259 TMEM263 TMEM267 TMEM31 TMEM33 TMEM39A TMEM39B TMEM40 TMEM41A TMEM41B TMEM45B TMEM59 TMEM63B TMEM64 TMEM69 TMEM80 TMEM92 TMF1 TMOD1 TMPRSS13 TMTC2 TMTC3 TMTC4 TMX3 TMX4
TNF TNFAIP3 TNFRSF10A TNFRSF10B TNFRSF10D TNFRSF11A TNFRSF12A TNFRSF21 TNFSF13B TNFSF15 TNIK TNIP1 TNKS TNPO1 TNRC6A TNRC6C TNS2 TOE1 TOLLIP TOMM20 TOMM34 TOMM5 TOMM6 TOP1MT TOP2A
TOPORS TOR1A TOR1AIP1 TOR1B TOR3A TP53AIP1 TP53BP2 TPCN1 TPK1 TPM1 TPM2 TPM3 TPRA1 TPT1-AS1 TRA2B TRAF3IP2-AS1 TRAF3IP3 TRAF6 TRAF7 TRAM1L1 TRAM2 TRAPPC10 TRAPPC13 TRAPPC3 TRBV7-3
TRERF1 TREX1 TRHDE TRIB3 TRIM11 TRIM14 TRIM2 TRIM23 TRIM27 TRIM28 TRIM37 TRIM45 TRIM47 TRIM55 TRIM65 TRIM73 TRIM8 TRIO TRIOBP TRIP13 TRMO TRMT10A TRMT10B TRMU TRO
TRPC4AP TRPM1 TSC2 TSC22D4 TSEN15 TSFM TSGA10 TSKU TSLIG3A TSN TSPAN1 TSPAN12 TSPAN13 TSPAN14 TSPAN4 TSPAN5 TSPYL1 TSTD2 TTC13 TTC28-AS1 TTC38 TTC39B TTC4 TTI2 TTLL7
TTLL9 TTTY7 TUBAL3 TUBB2A TUBB2B TUBB6 TUBE1 TUBG1 TUFM TUFT1 TULP4 TUSC2 TVP23C TWF1 TWIST1 TXLNA TXNDC12 TXNDC2 TXNDC5 TXNIP TYW5 UAP1 UBAP1 UBAP2 UBAP2L
UBE2A UBE2B UBE2D2 UBE2D3 UBE2G2 UBE2I UBE2J1 UBE2J2 UBE2M UBE2N UBE2Q1 UBE2R2 UBE2S UBE3D UBFD1 UBQLN1 UBR4 UBTD1 UBXN1 UBXN2A UBXN8 UCP2 UFL1 UGCG UGDH
UGT2B4 UHMK1 UHRF1 ULBP2 ULBP3 ULK4 UNC13B UNC13C UNKL UPK1B UPK3B UPP1 UQCC1 URB1 URB2 UROD USB1 USP15 USP22 USP3 USP36 USP38 USP45 USP47 USP6NL
USP7 USP9X UTP15 UTP25 UTRN UTS2 UXS1 VAMP7 VANGL1 VASH2 VASN VAX2 VCP VDAC1 VDR VEGFA VEPH1 VEZF1 VEZT VIM VNN1 VPS25 VPS37A VPS51 VPS72
VSIG1 VSTM1 VSTM4 VSX1 VWDE WARS2 WASF1 WBP2 WDR13 WDR24 WDR26 WDR33 WDR36 WDR37 WDR4 WDR77 WDR91 WDTC1 WIF1 WIPF2 WIPI1 WIPI2 WLS WNT3 WNT7A
WNT9A WRAP73 WSB2 WTAP WWC1 WWC2 WWC3 WWOX WWTR1 XAB2 XDH XIAP XKR4 XPA XPNPEP3 XPO5 XPOT XTBD1 XYLT1 YAF2 YAP1 YARS1 YES1 YIPF1 YIPF3
YIPF5 YIPF6 YJEFN3 YOD1 YRDC YWHAB YWHAH ZBED1 ZBED11 ZBED3 ZBED4 ZBTB18 ZBTB20 ZBTB21 ZBTB24 ZBTB34 ZBTB39 ZBTB7A ZBTB8B ZC3H10 ZC3H12A ZC3H12C ZC3H4 ZC3H6 ZCCHC14
ZCCHC24 ZCCHC7 ZDHHC11 ZDHHC14 ZDHHC17 ZDHHC18 ZDHHC2 ZDHHC21 ZDHHC3 ZDHHC6 ZDHHC7 ZEB1 ZEB1-AS1 ZFAND2A ZFAND3 ZFP472 ZFP668 ZFP81 ZFTA ZFX ZFY ZFYVE27 ZGPAT ZHX3 ZIC1
ZMIZ2 ZMYM4 ZNF101 ZNF124 ZNF148 ZNF174 ZNF185 ZNF189 ZNF200 ZNF239 ZNF25 ZNF264 ZNF275 ZNF318 ZNF32 ZNF33B ZNF341 ZNF346 ZNF35 ZNF367 ZNF382 ZNF385B ZNF438 ZNF45 ZNF451
ZNF467 ZNF491 ZNF496 ZNF510 ZNF519 ZNF526 ZNF530 ZNF532 ZNF549 ZNF556 ZNF557 ZNF574 ZNF576 ZNF582-DT ZNF585A ZNF598 ZNF629 ZNF641 ZNF653 ZNF654 ZNF672 ZNF678 ZNF697 ZNF713 ZNF75D
ZNF764 ZNF782 ZNF791 ZNF804A ZNF805 ZNF814 ZNF827 ZNHIT3 ZRSR2P1 ZSCAN12 ZSCAN16 ZSCAN4 ZSCAN5A ZSWIM3 ZSWIM6 ZUP1 ZXDC ZYX ZZZ3
